Organism: Mus musculus
Source: Enrichr library SysMyo Muscle Gene Sets
Set type: genes differentially expressed in disease samples or models against controls
Resource: http://sys-myo.rhcloud.com/

Up-regulated or higher (179):
Wdr45, Mid1ip1, Tubgcp2, Nub1, Eif4ebp1, Ptp4a3, Trip10, Cdk18, Pim3, Zranb1, Timp3, Adamtsl4, Gm20632, Zfp810, Prodh, Slc25a34, Rbl2, Syf2, Tcp11l2, Serinc3, Pfkfb1, Tmtc1, Arrdc2, Mbd1, Cidea,
Ccdc85a, Fam117b, Adh1, Sesn1, Inpp5k, Cetn3, Arhgap20, Rpa2, Lmo7, Mt1, Thbs2, Cdc42ep4, Snrk, Depp1, Retreg1, Mylip, Plscr2, Adcy6, Fmo2, Crbn, Dgat2, Ptp4a1, Gnl2, Mcf2l, Clk1,
Ntn1, Pitpnb, Actr8, Maf1, Csnk1e, Mat2b, Ciart, Rabac1, Fgf13, Etv5, Spock2, Ctdsp2, Timp4, Cry2, Ephx2, Irf2bp2, Hsd17b11, Tent5a, Sugp1, Slc27a1, Sema3g, Sp2, Tef, Bcl9, Slc43a3,
Eif2b5, Acox1, Foxo3, Cul4b, Tmem71, Slc25a28, Zdhhc4, Usp54, Dbp, Ccn2, Ypel3, Herpud1, Cirbp, Pmm1, Asrgl1, Arhgap21, Wbp2, Adgrf5, Rhobtb1, Cipc, Ccng2, Zbtb16, Usp2, Cp, Gpcpd1,
Corin, Ehd4, Crebrf, Ca4, Etfbkmt, Fam76a, Tcap, Mapk1ip1, E230013L22Rik, Ccrl2, Gnmt, Mtmr14, Atg13, Per2, Fbxo31, Limd1, Jade2, Slc10a6, Abcg2, Sult1a1, Pik3r1, Tns2, Cwf19l2, Kcna5, Cyp2d22,
Cat, Nr1d2, Cdc123, H1f2, Galnt15, Inmt, Cbx7, Supt5, Npc1, Ubr2, Myh14, Rasgef1b, Tacc2, Bcl2l1, Amy1, Map7, Flt1, Tns1, Fry, Klf6, Arih2, Pik3c3, Gstm1, Xpa, Raph1,
Adgrg1, Pnpla2, Tspan4, Hmgcs2, Srp68, Ahnak, Mllt10, Ddrgk1, Rora, Per1, Lmod2, Abtb1, Plin4, Eif3b, Pdzd2, Atosa, Comt, Cpt1a, Hnrnpk, Fbxo21, Tcf23, Map3k6, Xdh, Neat1, Dsg2,
Golga2, Tfdp2, Rnf167, Fkbp10

Gene set: MGS757 Murine age12wk left ventricle calorie restricted diet v WT GSE68646
Study: GSE68646
